Gene list: CPC018 NPC 24H-butein-10.0
Species: Homo sapiens
Database: Enrichr library LINCS L1000 Chem Pert
Set type: genes differentially expressed after treatment with a drug or compound
Resource: https://clue.io/

Up-regulated or higher (52):
PRDM2, NCR3, CTSE, PKP3, MAP2K2, POU4F3, RFX1, FKBP1A, GSAP, MT1G, MEIS3P1, COPZ1, ADRA1A, EP300, TBC1D1, NFIB, AOX1, CACNB2, B9D2, ADH5, MVB12B, NR4A2, PTMA, PLXNB2, FOXC2,
PDE4DIP, CD81, ATP2B1, TIPARP, ANKRD12, NRF1, GNAT1, TCF12, MTMR7, DTL, PMAIP1, PTK2B, IL16, HILPDA, PPP2R5B, IL6ST, CAPG, AAGAB, KCNJ5, PGAM1, CLCNKB, NBR1, CTBP2, ARHGAP12, IFT81,
ITGBL1, CLN3

Down-regulated or lower (43):
ASIC3, COL8A1, ASPH, DPYD, EMX1, MYL9, CTNND1, ACO1, CORO1A, ZNF862, ARHGAP25, ADCY2, CEBPE, COL11A1, BCLAF1, DHRS2, BMP1, CELSR1, AKT1, CDKN2D, CCL18, CYP1A1, CDK14, CNPY2, NOP14-AS1,
TIMM17B, IDH2, ZNF821, WASHC5, MYDGF, CAPRIN2, ARTN, ERBB2, LINC00574, ADAM28, RAI14, EEF1D, DOP1A, LMF2, CALR, COL1A1, CA12, CALM3
